Gene list: BRD-A14574269_UB 165 fumarate_PC3_24.0_h_10.0_um
Species: Homo sapiens
Database: Harmonizome dataset LINCS L1000 CMAP Signatures of Differentially Expressed Genes for Small Molecules
Set type: small molecule perturbation
Association: gene-small molecule associations by differential expression of gene following small molecule perturbation
Measurement: gene expression by L1000 assay

Increased expression (2):
- CCDC86 (coiled-coil domain containing 86)
- KRT6A (keratin 6A)

Decreased expression (8):
PRSS3, RGS4, 1060P11.3, SPRY2, SST, SORL1, CGRRF1, PXDN
